CPC006 SW620 6H-wortmannin-10.0
Homo sapiens, Enrichr library LINCS L1000 Chem Pert

Set type: genes differentially expressed after treatment with a drug or compound
Resource: https://clue.io/

Up-regulated or higher (84):
- ABCC5 (ATP binding cassette subfamily C member 5)
- ADCYAP1 (adenylate cyclase activating polypeptide 1)
- ADD3 (adducin 3)
- AMACR (alpha-methylacyl-CoA racemase)
- ANGPT2 (angiopoietin 2)
- APBB1 (amyloid beta precursor protein binding family B member 1)
- ARF6 (ARF GTPase 6)
- ASCL3 (achaete-scute family bHLH transcription factor 3)
- ASRGL1 (asparaginase and isoaspartyl peptidase 1)
- BCAN (brevican)
- BEX4 (brain expressed X-linked 4)
- BSPRY (B-box and SPRY domain containing)
- BTN3A2 (butyrophilin subfamily 3 member A2)
- BTN3A3 (butyrophilin subfamily 3 member A3)
- CA14 (carbonic anhydrase 14)
- CA3 (carbonic anhydrase 3)
- CALU (calumenin)
- CASKIN2 (CASK interacting protein 2)
- CASP6 (caspase 6)
- CBLL1 (Cbl proto-oncogene like 1)
- CCL25 (C-C motif chemokine ligand 25)
- CCT6A (chaperonin containing TCP1 subunit 6A)
- CDC42EP4 (CDC42 effector protein 4)
- CENPQ (centromere protein Q)
- CFH (complement factor H)
- CLEC16A (C-type lectin domain containing 16A)
- CLIP1 (CAP-Gly domain containing linker protein 1)
- COL1A2 (collagen type I alpha 2 chain)
- COL4A3 (collagen type IV alpha 3 chain)
- COMMD8 (COMM domain containing 8)
- CSF3R (colony stimulating factor 3 receptor)
- DBI (diazepam binding inhibitor, acyl-CoA binding protein)
- DCAF6 (DDB1 and CUL4 associated factor 6)
- DDX4 (DEAD-box helicase 4)
- DECR2 (2,4-dienoyl-CoA reductase 2)
- DICER1 (dicer 1, ribonuclease III)
- DTL (denticleless E3 ubiquitin protein ligase adapter)
- DUS1L (dihydrouridine synthase 1 like)
- EDA (ectodysplasin A)
- EI24 (EI24 autophagy associated transmembrane protein)
- ELAC2 (elaC ribonuclease Z 2)
- EPHA3 (EPH receptor A3)
- EPS15 (epidermal growth factor receptor pathway substrate 15)
- ESD (esterase D)
- ETV2 (ETS variant transcription factor 2)
- EXT1 (exostosin glycosyltransferase 1)
- FGL2 (fibrinogen like 2)
- FN1 (fibronectin 1)
- FOXJ3 (forkhead box J3)
- GREM2 (gremlin 2, DAN family BMP antagonist)
- HCK (HCK proto-oncogene, Src family tyrosine kinase)
- HNF4G (hepatocyte nuclear factor 4 gamma)
- HSP90B1 (heat shock protein 90 beta family member 1)
- IRS4 (insulin receptor substrate 4)
- KAT8 (lysine acetyltransferase 8)
- KNG1 (kininogen 1)
- L1CAM (L1 cell adhesion molecule)
- LDLRAP1 (low density lipoprotein receptor adaptor protein 1)
- LMO4 (LIM domain only 4)
- MELK (maternal embryonic leucine zipper kinase)
- MPC2 (mitochondrial pyruvate carrier 2)
- NPRL3 (NPR3 like, GATOR1 complex subunit)
- OXA1L (OXA1L mitochondrial inner membrane insertase)
- PHGDH (phosphoglycerate dehydrogenase)
- PMEPA1 (prostate transmembrane protein, androgen induced 1)
- POLG2 (DNA polymerase gamma 2, accessory subunit)
- POU4F2 (POU class 4 homeobox 2)
- POU5F1P4 (POU class 5 homeobox 1 pseudogene 4)
- PRDM14 (PR/SET domain 14)
- PRG4 (proteoglycan 4)
- PRPF4 (pre-mRNA splicing tri-snRNP complex factor PRPF4)
- PSMA2 (proteasome 20S subunit alpha 2)
- PSMA7 (proteasome 20S subunit alpha 7)
- RASL12 (RAS like family 12)
- REG1CP (regenerating family member 1 gamma, pseudogene)
- RFC2 (replication factor C subunit 2)
- SLC19A4P (solute carrier family 19 member 4, pseudogene)
- SMC1A (structural maintenance of chromosomes 1A)
- SMG7-AS1 (SMG7 antisense RNA 1)
- STK38 (serine/threonine kinase 38)
- TLCD3A (TLC domain containing 3A)
- UBR5 (ubiquitin protein ligase E3 component n-recognin 5)
- ZNF586 (zinc finger protein 586)
- ZZEF1 (zinc finger ZZ-type and EF-hand domain containing 1)

Down-regulated or lower (116):
- ABHD2 (abhydrolase domain containing 2, acylglycerol lipase)
- ADAMTS7 (ADAM metallopeptidase with thrombospondin type 1 motif 7)
- ADCK2 (aarF domain containing kinase 2)
- AFF1 (ALF transcription elongation factor 1)
- AIMP2 (aminoacyl tRNA synthetase complex interacting multifunctional protein 2)
- AKAP9 (A-kinase anchoring protein 9)
- AKIRIN2-AS1
- AKR1A1 (aldo-keto reductase family 1 member A1)
- ALDH7A1 (aldehyde dehydrogenase 7 family member A1)
- AMZ2 (archaelysin family metallopeptidase 2)
- ANKEF1 (ankyrin repeat and EF-hand domain containing 1)
- AP2S1 (adaptor related protein complex 2 subunit sigma 1)
- APLNR (apelin receptor)
- APOE (apolipoprotein E)
- ARFIP1 (ARF interacting protein 1)
- ARHGAP35 (Rho GTPase activating protein 35)
- ARMH3 (armadillo like helical domain containing 3)
- ATP2B1 (ATPase plasma membrane Ca2+ transporting 1)
- ATP6V0E1 (ATPase H+ transporting V0 subunit e1)
- ATP6V1C1 (ATPase H+ transporting V1 subunit C1)
- BACE2 (beta-secretase 2)
- BEND5 (BEN domain containing 5)
- BMP7 (bone morphogenetic protein 7)
- CACNB1 (calcium voltage-gated channel auxiliary subunit beta 1)
- CALU (calumenin)
- CAPG (capping actin protein, gelsolin like)
- CBX8 (chromobox 8)
- CCL5 (C-C motif chemokine ligand 5)
- CCN2 (cellular communication network factor 2)
- CD320 (CD320 molecule)
- CD84 (CD84 molecule)
- CEP85 (centrosomal protein 85)
- CGREF1 (cell growth regulator with EF-hand domain 1)
- CHI3L1 (chitinase 3 like 1)
- CIB2 (calcium and integrin binding family member 2)
- CMA1 (chymase 1)
- CMAS (cytidine monophosphate N-acetylneuraminic acid synthetase)
- CMPK1 (cytidine/uridine monophosphate kinase 1)
- CNTRL (centriolin)
- CPNE3 (copine 3)
- CSGALNACT2 (chondroitin sulfate N-acetylgalactosaminyltransferase 2)
- CSNK1A1 (casein kinase 1 alpha 1)
- CUL1 (cullin 1)
- DENR (density regulated re-initiation and release factor)
- DEPDC5 (DEP domain containing 5, GATOR1 subcomplex subunit)
- DKC1 (dyskerin pseudouridine synthase 1)
- DRD1 (dopamine receptor D1)
- DTNB (dystrobrevin beta)
- EED (embryonic ectoderm development)
- EHMT1 (euchromatic histone lysine methyltransferase 1)
- ENDOU (endonuclease, poly(U) specific)
- ETNK1 (ethanolamine kinase 1)
- EVA1B (eva-1 homolog B)
- FAM149B1 (family with sequence similarity 149 member B1)
- FAT1 (FAT atypical cadherin 1)
- FEZ2 (fasciculation and elongation protein zeta 2)
- FOLH1 (folate hydrolase 1)
- FTCD (formimidoyltransferase cyclodeaminase)
- FXYD5 (FXYD domain containing ion transport regulator 5)
- GABRQ (gamma-aminobutyric acid type A receptor subunit theta)
- GART (phosphoribosylglycinamide formyltransferase, phosphoribosylglycinamide synthetase, phosphoribosylaminoimidazole synthetase)
- GATA3 (GATA binding protein 3)
- GJB5 (gap junction protein beta 5)
- GMNN (geminin DNA replication inhibitor)
- GOSR2 (golgi SNAP receptor complex member 2)
- GP2 (glycoprotein 2)
- GPAA1 (glycosylphosphatidylinositol anchor attachment 1)
- GRM2 (glutamate metabotropic receptor 2)
- H4C4 (H4 clustered histone 4)
- HCN2 (hyperpolarization activated cyclic nucleotide gated potassium and sodium channel 2)
- HDAC6 (histone deacetylase 6)
- HEPH (hephaestin)
- HLA-DMA (major histocompatibility complex, class II, DM alpha)
- HLA-DRB6 (major histocompatibility complex, class II, DR beta 6 (pseudogene))
- HMGCR (3-hydroxy-3-methylglutaryl-CoA reductase)
- IGFBP1 (insulin like growth factor binding protein 1)
- IKBKE (inhibitor of nuclear factor kappa B kinase subunit epsilon)
- IL1R1 (interleukin 1 receptor type 1)
- ITCH (itchy E3 ubiquitin protein ligase)
- ITGB4 (integrin subunit beta 4)
- JAK1 (Janus kinase 1)
- KCND3 (potassium voltage-gated channel subfamily D member 3)
- KCNH6 (potassium voltage-gated channel subfamily H member 6)
- KEAP1 (kelch like ECH associated protein 1)
- LAMA3 (laminin subunit alpha 3)
- LINC01565 (long independently transcribed non-coding RNA 1565)
- LSM14A (LSM14A mRNA processing body assembly factor)
- MACF1 (microtubule actin crosslinking factor 1)
- MAPKBP1 (mitogen-activated protein kinase binding protein 1)
- MCOLN1 (mucolipin TRP cation channel 1)
- MPP3 (MAGUK p55 scaffold protein 3)
- MRPS16 (mitochondrial ribosomal protein S16)
- MTCL1 (microtubule crosslinking factor 1)
- NALF2 (NALCN channel auxiliary factor 2)
- NPAT (nuclear protein, coactivator of histone transcription)
- NRXN2 (neurexin 2)
- OPLAH (5-oxoprolinase, ATP-hydrolysing)
- PIN1 (peptidylprolyl cis/trans isomerase, NIMA-interacting 1)
- PLPP1 (phospholipid phosphatase 1)
- PTK2 (protein tyrosine kinase 2)
- PTPRCAP (protein tyrosine phosphatase receptor type C associated protein)
- QTRT2 (queuine tRNA-ribosyltransferase accessory subunit 2)
- RASA1 (RAS p21 protein activator 1)
- SGF29 (SAGA complex associated factor 29)
- SH3BP5 (SH3 domain binding protein 5)
- SPDL1 (spindle apparatus coiled-coil protein 1)
- TCEA2 (transcription elongation factor A2)
- TIMM9 (translocase of inner mitochondrial membrane 9)
- TLR5 (toll like receptor 5)
- TM9SF1 (transmembrane 9 superfamily member 1)
- TNIP1 (TNFAIP3 interacting protein 1)
- XPNPEP2 (X-prolyl aminopeptidase 2)
- ZNF821 (zinc finger protein 821)
- ZNF83 (zinc finger protein 83)
- ZSCAN2 (zinc finger and SCAN domain containing 2)
- ZSCAN5A (zinc finger and SCAN domain containing 5A)
